Set: nisoxetine-5516
Species: Homo sapiens
Database: Harmonizome dataset CMAP Signatures of Differentially Expressed Genes for Small Molecules
Set type: small molecule perturbation
Association: gene-small molecule associations by differential expression of gene following small molecule perturbation
Measurement: gene expression by microarray

Increased expression (99):
A1CF ADAMTSL4 AFG2B AHI1 AMELX ARHGEF38 ASPN BMP8B BRS3 BTF3P11 CASP9 CCL19 CCRL2 CCT8 CD74 CDHR2 CDK13 CES1 CHST11 CYP2A7P1 DLL3 DUSP10 DYNC1LI2 EMC3 ENTPD1
EPHA3 EPHB2 ERC1 FABP3 FBLN1 FHL1 GATA4 GNL3L GPR15 HCG4 HLA-G HOXA9 HPS4 IFIT1 IFITM1 IL1B IL6ST INA INPP4A JHY KCTD2 KDM7A KRIT1 KRT24 L3MBTL1
LIG4 LIMK2 LRP1 LYST MAP3K6 MMP15 MRAS MX2 MYO7B NDUFAF5 NEURL1 NLGN4X OAS1 OR1D2 OR7A10 PHEX PIGO PITX1 PLA2G6 PLPBP PTPN21 QPCTL RALGDS RAP2A RHOT2
ROBO3 RPL10L SIGLEC7 SLC12A6 SLC22A17 SORCS3 SOX2 SPDEF SPRR1B STRN3 STX1A SUGP1 TCP11L1 TFAP2A TFF2 TFR2 TICAM1 UBXN1 VAMP2 ZKSCAN3 ZNF134 ZNF510 ZNF747 ZNF771

Decreased expression (100):
ACAD8, AFG3L2, ANKRD13C-DT, APBB3, ARMC7, BIRC7, CAPN5, CCDC85C, CDK5RAP2, CDT1, CENPT, CHAC1, CHKB, CISH, CNR2, CPSF7, DCAF17, DDX31, DECR2, DHRS7B, DNAJC17, DNAJC28, DZANK1, EAF2, EFNA3,
ERF, FAAP100, FANCE, FHIP2B, FKBPL, FOXRED2, GTF2A1, H1-3, HOXD11, HSPA1L, KCNF1, KCTD7, LAMA5, LAX1, LHPP, LHX6, LMBR1L, LOC390998, LRP3, LSM14B, MAN2C1, MAP3K14, MBOAT2, MECR, MRNIP,
MYL5, NCAPH, NDE1, NIPAL2, NME6, NPFFR1, OCEL1, ONECUT2, OR7E47P, PGP, PLAC8, PMCH, POP1, PPP1R3C, RAB11FIP1, REEP4, RGP1, RGS17, RHBDF2, RIBC2, RIPK1, RNF122, SCN1B, SEMA4A, SEMA4D,
SLCO4A1, SOWAHC, SP140L, SPIDR, STAG3, SUV39H1, TAGLN, TKFC, TNFSF13, TPTE, TRAPPC11, TRMU, TSPAN1, TTC23, UBE2O, USP18, VAX2, WDR62, XK, ZBED1, ZDHHC11, ZNF480, ZNF492, ZNF696, ZNF770
